Organism: Homo sapiens
Source: Enrichr library LINCS L1000 Chem Pert
Set type: genes differentially expressed after treatment with a drug or compound
Resource: https://clue.io/

Up-regulated or higher (32):
ABCA6, ANKRA2, AOX1, APLNR, APMAP, ARHGAP28, ASPN, BATF, BEX4, CA12, CACYBP, CBFA2T2, CCDC91, CD33, CDC14B, CLPX, DCAF6, DDR2, DLGAP4, DSG2, EP400, GYS1, HLA-DRA, IPO7, JPT2,
NAXD, NOTCH1, PAX8, PLEKHH3, SMYD3, TBC1D13, ZSCAN2

Down-regulated or lower (1):
EXT1

Set: CPC016 HT29 6H-wiskostatin-10.0
